Perturbed factor: Smad1 (DataSet_11_126)
Species: Mus musculus
Database: KnockTF
Method: differential expression after knockdown or knockout of a transcription factor or cofactor; direction is not given

Most changed genes, in the source's order (500):
Sftpa1, Scd1, Hc, Gstm5, Aqp5, Xist, Crh, Pon1, Bex2, Spink5, Gjb6, Hdac11, Lce1c, Adam6b, Nrip2, Serpina1c, Cst8, Dlk1, Lce1d, Klk1b5, Vnn1, Lpcat1, Serpina1b, Acoxl, S100a14,
Ang2, 1700003E16Rik, Cacng7, Pik3cd, S100g, Gng3, Boll, Sema6c, Arg1, Il4i1, Cyp4v3, Nmu, Krt6b, Klra21, Msln, Commd5, Slc34a2, Ca4, Il33, Zdhhc19, Abca3, Wif1, Cryl1, Rnase4, Tex26,
Gdpd2, Omg, Lyz1, 1700122O11Rik, Gm6225, Fen1, Retnla, Spmap2, Fabp12, Spaca3, Fabp5, Bace2, Rtkn2, Ddc, Or10ad1c, Syn1, 4930562F07Rik, D7Ertd443e, Tubb2b, Ca8, Ankrd55, Usp9y, Clec18a, Rpl27a, A2m,
Egfbp2, Tmem247, Nrsn2, Myo1h, Ss18l1, Ca7, Tshb, S100a6, Treml6, Mex3b, Npy2r, Klk1b24, Osbp2, Cdkn2b, Batf2, Serpinb6b, Zfp385b, Cyp2e1, Clcn1, Sprr1b, Clic5, Tyrp1, Kcnj3, Ppbp, Myo7b,
Psca, Scel, 1700001G17Rik, Zfp229, Mme, Slc5a9, Reep1, Plscr2, Sema3f, Fam181a, Ca12, Kcnh3, Mettl21e, Sftpb, 4930413F20Rik, Pcolce2, Hoxd3, Aknad1, Syp, Ms4a4d, Apobec4, Ccdc22, Casp14, Kit, Ccdc85a,
Rgcc, Bcan, Ddx3y, Slc4a10, Cyp2c54, Itgb6, Vgll3, Pard6b, Prp2, Tcl1b4, 1600025M17Rik, Nxpe4, Klk1b1, Ranbp3l, Fgf21, Lyz2, Aim2, Sult1c1, Defb11, Scrt2, Nefh, Or51b4, Lce1i, Rerg, Vsig2,
Tbx19, Pgc, Klrk1, Fam13c, Tox3, Tlr8, Ppp1r13l, Itga9, Dmbx1, Apol6, Misfadt, Cxcl1, Gm20324, Wbp2nl, Klk13, Kcnip3, Krt15, Cdh16, Gm5142, Sv2a, Vegfc, Spag4, Slc12a8, Prdm8, Gm4814,
Sall3, Lmo2, Dyrk1b, 4930579G18Rik, Clrn3, Taar1, Vps52, Tuba3b, Rbmxl2, Fgfr2, Casr, Phgr1, Ctla2b, Pou4f3, Il2, Tmem163, Gipc2, Csdc2, Rsph6a, Gpr162, Klhl40, Tlx2, Hoxa13, Rab27a, Npc1,
Slc35f1, Hmgcs1, Myf6, E2f5, Ccl1, Dio3os, Dusp21, Itgbl1, Dmkn, Asb16, Hoxc6, 2700089I24Rik, Defb4, Soat1, Ppp1r3a, Speer3, Foxe3, Drgx, Stbd1, Lcn2, Lsamp, Saa1, Idi1, Dnm3, Chsy1,
Cyp26a1, Lrif1, 2900005J15Rik, Abcb1a, 1700001G11Rik, Insig1, Tpsab1, 4933436E23Rik, Gpam, Lrp2, Exosc7, Cyp11b2, Pabpc4l, Hsd3b2, Vwc2, Isx, Clec1a, Cma1, Morc2b, Pigz, Nptx1, C6, Atp6v1c2, Tchh, Hdc,
Frem1, Myzap, Gdnf, Dlx4, Prop1, F3, Rmdn2, Hyal5, Tubb2a, Fxyd3, Tmem179, Cpb1, Malat1, Scnn1g, Slc51b, Gkn2, Ark2n, Tmem151a, Kalrn, BC052688, Dse, 4931408D14Rik, Tmem243, Rnf151, Hbb-b2,
Oasl2, Cldn19, Cpa4, Tmem71, Hecw2, Actc1dt, Grin1, Asgr2, Adarb2, Tmem164, Colec10, Qpct, Il12rb2, Usp18, Polr3k, Armcx4, Fah, Foxi1, Sobp, Pcdh17, Ctrl, Ntng2, Cd55, Tmem47, Gimap9,
Or13j1, Insrr, Mybphl, Gm19784, Snrpn, Rdh12, Spem1, Wee2, Trpc7, Srcin1, Ing4, AU022793, Adrb2, Baat, Tcea2, Lce3b, Cxcl17, Pdia5, 4930448K20Rik, Grap, Lhx3, C130046K22Rik, Nsl1, Gm20611, Tmem255a,
Onecut3, B3gnt6, Tmed2, Ube2u, Pou3f2, Slc52a3, 4833417C18Rik, Pde7b, Liph, Cd46, Or4e1, Myoz1, Gimap4, Ube2d1, Crx, Scn7a, Fev, Gimap1, Foxh1, Tmem100, Madcam1, 1700113H08Rik, Otop2, Serpina3i, Csn3,
Tex38, Slc25a24, Tssk3, Spata31d1d, Gls2, Zdhhc3, Mndal, Tmem82, Wfdc15a, 4931431B13Rik, Pou3f4, Cd34, Pcdhb17, Rhox9, Nuf2, Prkcg, Stx19, Serpinb9, Aif1l, Psg21, Ano1, Mamld1, Zbtb8b, 4930544M13Rik, Tbx15,
Hck, Gpr25, Zfp62, Hcn1, 1700129C05Rik, St6galnac4, Spata3, Trim62, Scd2, Tspan2, Gapdhs, Srr, Fendrr, Hoxa7, Scgb1b27, Krt27, Kti12, Egr4, Trpv4, Ism1, Wfdc18, Aqp11, Cimip6, Mettl24, Sacs,
Klk11, Chadl, Pcdhb15, Treml1, Ppfia4, Atp8b1, Abcc8, Mup10, A730082K24Rik, Aldh1a1, Cdh5, Hspa1l, Zfp180, Adam19, Tecrl, Tg, Tmem52, Dlx1, Pla2g6, Krt85, Ubash3a, Noxred1, AI854703, Snhg10, Dpyd,
Fbxw22, Stxbp6, Armc12, Serpina3n, Kif15, Lrrk2, Phgdh, Pdx1, Pir, Gstt1, Rcan1, Cyp11a1, Clec1b, Cd93, Timm44, Fbxw16, Vsnl1, Hsd17b14, Hhex, Khdrbs2, Trim16, Hnf4a, Wnt16, Nupr1, Celf3,
Scn1b, Secisbp2l, Klhl2, Tacstd2, 1700029F12Rik, Podxl, Tceanc, Unc45b, Rab11fip4, Ckmt1, Krt7, Pnma2, Atp13a4, Lce1b, Kcnh7, 4930519D14Rik, Stac2, 4732490B19Rik, Scn3b, Doc2a, Slc6a12, Nkx2-5, Fam163b, Smyd5, Mboat4,
Ctnnal1, Pde4b, Ftmt, Naa11, D930028M14Rik, Rasgrf2, Syn3, Arhgef3, Rbm46, Ccr8, Colec12, Otx1, Pfpl, Krtap11-1, Hs6st3, Ifit2, Rgs2, Slc7a4, Otof, Palmd, Gem, Stmn2, Apoa5, Fli1, Pde5a
